# ALDH18A1

Organism: Homo sapiens
Source: CM4AI KOLF21J CRISPRi Gene Perturbation Atlas, Harmonizome

Up-regulated genes (218):
ACTA1 ACTR3C ADAM32 ADGRG7 AKR1B10 AMN1 ANAPC2 ANGPTL3 ANKRD2 AQP1 AQP7 AREL1 ARMCX5-GPRASP2 ASB4 ASIC3 B3GNT8 B4GALNT1 B4GALNT2 BRINP2 BSND C11orf86 C1QTNF1 C9 CALHM3 CBY2
CCDC24 CCN5 CDRT15L2 CEACAM21 CEBPE CELF6 CFAP97D2 CFB CGB2 CLEC18B CLEC2A CLEC2D CLEC5A CNGB1 CNTF COL20A1 COX7C CRX CSNK2A3 CTAGE15 CTBS CXCL1 CXCR5 CXorf65 CYB561D1
DDX4 DIRAS2 DRAXIN DRC5 EDC4 EDEM2 ELOVL3 ETV7 EZHIP FAM53C FATE1 FBLN5 FCER1A FKBP1C FNDC3B FNDC8 FRMD7 GADL1 GARIN1A GFI1B GJB1 GLYATL1 GPR12 GPR21 GPR22
GPR37L1 GPR50 GPR75 GRM1 H2BW2 H3C3 HUS1B IDI2 IFIT1B IFT70A IGFBPL1 IL16 IL17D IL2RA IL40 INCENP IRX5 ITGB3 IZUMO3 KCNA6 KCNA7 KISS1 KSR2 LAMP5 LCN10
LGALS13 LGALS2 LILRA4 LMOD2 LOC124909439 LRRC2 LRRC46 LRRC71 LRRIQ4 LRTM3 LTA LY6S MAN2B1 MANBA MAP1LC3C MARCHF9 MARCOL MED31 MEPE MINDY3 MLH3 MSMO1 MT1M MYBPC2 MYH6
NMUR2 NOX3 NPAS4 NPBWR1 NPC1L1 NRAP NUTM2F NXT2 OAZ3 OR2AT4 OR4D9 OR52E5 OR52N2 OR56A4 OXT PCDHAC2 PCGF3 PCSK1N PCSK7 PGM5 PHKA2 PLB1 PLCD1 PODN POF1B
POU2AF1 PPBP PPID PPT2 PRR18 PRRT1B PRSS55 PTK6 PTPRH QNG1 RAB7B RAMACL RAX RBM22 RGPD6 RLN3 ROPN1B RPS6KA5 SAPCD1 SERTM1 SETD1B SH3KBP1 SIX6 SLC22A7 SLC2A2
SLC5A12 SLC6A13 SLC6A17 SLC6A4 SLFN14 SMIM22 SMIM31 SOX13 SP100 SPATA25 SPATA4 SPDEF SPINK13 SPMIP8 SPRR2F SST SYT14 TAF9B TBATA TEKT2 THEMIS TLR7 TMEM273 TMEM86B TMPRSS12
TNFSF10 TNR TSSC4 UCP1 VAPA VSIR WAS WDR7 WNT7B XCL1 ZAN ZEB2 ZMYM2 ZNF132 ZNF597 ZNF705A ZNF716 ZNF93
